Organism: Homo sapiens
Source: Harmonizome dataset NIBR DRUG-seq U2OS MoA Box Gene Expression Profiles
Set type: drug perturbation
Association: gene-drug perturbation associations by differential expression of gene following drug perturbation
Measurement: gene expression by RNA-seq

Increased expression (4):
- LGALS1 (galectin 1)
- RPL37 (ribosomal protein L37)
- RPS14 (ribosomal protein S14)
- CYP4F3 (cytochrome P450 family 4 subfamily F member 3)

Decreased expression (4):
- KIAA2013 (KIAA2013)
- NUP62 (nucleoporin 62)
- FBRSL1 (fibrosin like 1)
- ZCRB1 (zinc finger CCHC-type and RNA binding motif containing 1)

Gene set: BB-89-GD49_10uM
Dose=10uM, phosphodiesterase PDE5A Inhibitors targeting PDE6A, PDE6G, PDE6H, PDE5A (Novartis, 5212)
Link: https://pubchem.ncbi.nlm.nih.gov/compound/5212
